Silenced gene: GIT1
Species: Homo sapiens
Database: CM4AI KOLF21J CRISPRi Gene Perturbation Atlas, Harmonizome

Up-regulated genes (204):
AAK1, ACSBG2, ACSF2, ACSL6, ADAM2, ADAMTS15, ADAT3, ADGRE1, AIRE, AKNAD1, ALKBH7, ALLC, AMDHD1, ANKRD22, ANKRD40CL, ANTXRL, APELA, APOF, ARHGAP36, ASB10, ASB9, ASCL3, ATP6V1C1, BRI3, BSX,
BTNL9, C17orf75, C22orf31, C2CD4B, C5orf46, CABP7, CAGE1, CALHM4, CAMK2A, CBY2, CCDC74B, CDC42EP4, CELA1, CGB7, CIC, CLDN22, CLDN3, CNTD1, CPLX3, CREB3L3, CRYGB, CYP2C8, CYSLTR1, DBH, DDX4,
DMTN, DRC5, DRP2, DSPP, DUSP29, DUSP9, DYRK1A, ECEL1, ECM1, EIF3J, EMP1, EPB42, EPN3, ERAS, ERICH4, EXTL1, FAM186A, FAM81B, FATE1, FCGR3B, FGF21, GALNTL5, GJB6, GNG14, GRAP,
H2BC3, H3C13, H4C13, HAL, HAS1, HEPACAM, HK3, HNRNPA1L3, HPD, HSD17B13, HSD3B7, IBSP, ICAM5, IFIT2, IFT70B, IL5, IMPG1, IRX5, KALRN, KCNA6, KIAA1755, KIF4B, KLF1, KRT17, KRT86,
LCN1, LEKR1, LELP1, LGR5, LIPK, LNX2, LRRC24, LYPD5, MAB21L1, MACIR, MARCHF2, MIP, MSX2, MYBPHL, MYO7B, MYOC, MZB1, NAP1L1, NCF1, NEUROG2, NHLRC4, NKPD1, NKX2-5, NOD2, NR1I3,
NR2F2, NUDT12, NUP35, OOSP1, OR52N5, OR52P1, OR7D2, OR9G4, P2RY13, P2RY6, PACRGL, PAX9, PAXBP1, PCDHGB2, PCDHGB5, PLAA, PLXDC1, PM20D2, PMIS2, PNRC2, POTEI, PRDM16, PROB1, PSG3, PTCRA,
PTPRH, RBPMS, RLBP1, RTRAF, SCN10A, SCRT1, SERPINA10, SERTM2, SH2D1A, SH2D6, SH2D7, SKA2, SLC15A4, SLC22A1, SLC26A3, SLC36A3, SMAD5, SOSTDC1, SP7, SPMIP8, SPRR1B, SRGN, STAP1, SYNE3, TAL2,
TAS2R3, TBATA, TBC1D26, TECRL, TEX13D, TGM2, TMEM132D, TMEM209, TMEM244, TMPRSS7, TNIP3, TNRC6B, TPPP, TRIM75, TSSK4, TXLNB, TYR, VCX3A, VTCN1, VWF, WDFY4, WDR87, WFDC6, XKR5, XPNPEP2,
YWHAQ, ZNF337, ZNF469, ZNF556
